# cisplatin homo sapiens gpl570 gse15372 chdir

Organism: Homo sapiens
Source: Enrichr library Drug Perturbations from GEO 2014
Set type: genes differentially expressed after treatment with a drug or compound
Resource: http://www.ncbi.nlm.nih.gov/geo/

Up-regulated or higher (290):
ACTA2, ACTB, ACTG1, ACTR2, ACTR3, AFF4, AFG3L2, ALDH3A2, ALDH7A1, ALDOA, ANP32E, ANXA7, APP, ATF4, ATP5F1A, ATP5F1C, ATP5MG, ATP5MK, ATP5PB, ATP5PD, ATP6V1A, ATP6V1C2, B2M, BEX3, BNIP3,
BRD4, BTF3, BTG3, C1D, C6orf62, CACYBP, CALCOCO2, CCT2, CCT8, CD164, CD46, CDC42BPA, CDC42SE1, CDK1, CHCHD2, CHP1, CLIC4, CLPTM1L, CNIH1, COL3A1, COL6A1, COX7B, CRA, CRABP2, CRELD2,
CRYZ, CSTB, CTDSP2, DAZAP2, DBI, DDIT4, DEK, DIPK1A, DLD, DLX2, DMAC1, DND1, DSTN, EEF1B2, EEF1G, EEF2, EGR1, EIF2S2, EIF2S3, EIF3C, EIF3E, EIF4A1, EIF5A, EMC4, EML4,
ENO1, FAM162A, FANCI, FAS, FBL, FBXO8, FDFT1, FDX1, FERMT2, FOLR1, FXR1, FZD8, GAPDH, GATD1, GHITM, GJA1, GLA, GNAS, GTF3C6, H2AZ1, H3-3B, H3P6, H4C3, HACD3, HCG_39912,
HDAC6, HDGF, HINT1, HINT2, HMGB1, HMGN1, HNRNPA1, HNRNPA1P10, HNRNPA2B1, HNRNPA3, HNRNPC, HNRNPH1, HNRNPH3, HNRNPM, HSP90AA1, HSP90AB1, HSP90B1, ID3, IDH1, ITGB5, JTB, KCNJ2, KIFAP3, KPNB1, LARP1,
LBR, LDHA, LDHB, LOC100505497, LOC100507328, LOC643300, LRRC58, LSM14A, LUC7L3, MAT2B, MCL1, MDH1, MFF, MLLT11, MMUT, MRPL24, MRPL57, MRPS18B, MT2A, MTCH1, MTDH, MTHFD2, MXRA7, NACA, NCSTN,
NDUFAB1, NDUFB9, NDUFC2, NDUFS2, NME2, NOP53, NPM1, NUCLEOLIN, NUDT21, OAT, OAZ1, OSTM1, P4HB, PAIP2, PAPOLA, PARK7, PCDH9, PCLAF, PDHB, PDIA6, PFDN2, PFN2, PGAM1, PGK1, PNPLA2,
PPA1, PPA2, PPIA, PPP1CB, PRDX1, PRMT1, PRPS2, PSAT1, PSMA4, PSMB1, PSMC2, PSMD2, PTMA, PTMAP7, PUM1, RAB10, RAB1A, RAD21, RANBP1, RDH11, RHEB, RHOA, RMP64, RNPS1, RP6-213H19.1,
RPA1, RPF1, RPF2, RPL10, RPL11, RPL12, RPL13, RPL13A, RPL18AP3, RPL22, RPL22L1, RPL23A, RPL24, RPL27A, RPL3, RPL30, RPL35, RPL37, RPL39, RPL41, RPL5, RPL7, RPL7A, RPL8, RPL9,
RPLP0, RPS14, RPS15, RPS15A, RPS16, RPS17, RPS2, RPS20, RPS28, RPS3, RPS5, RPS6, RPS8, RPSA, RUVBL2, SARAF, SEC11A, SEC22B, SEPTIN9, SERBP1, SERP1, SERPINB9, SERTAD4, SLC25A5, SLC36A2,
SMC1A, SNHG7, SNX3, SNX7, SPATA24, SPCS2, SRGAP2C, SRP14, SRP9, SRSF5, SSR4, STARD7, SUB1, SUCLG2, TBCA, TCEAL9, TMA7, TMED5, TMEM192, TMEM205, TNRC6B, TPT1, TUBA1B, TUBA1C, TWF1,
TXNDC12, TYRP1, UBB, UBC, UBE2B, UQCRH, UQCRQ, VBP1, VCP, VDAC3, WDR82, WTAP, YWHAE, YWHAZ, ZFAND6

Down-regulated or lower (525):
6430571L13RIK, AARS1, ABI2, ACP6, ACTB, ACTG1, ACTR3, ADGRL2, ADSS2, AKAP11, AKIP1, AKR1B1, ALG5, AMZ2, ANO3, AP5M1, APEX1, APLP2, APPL1, ARF1, ARF4, ARF6, ARGLU1, ARLN, ARPC5,
ASPH, ATG5, ATIC, ATP5MC3, ATP5PF, ATRAID, AZIN1, BANF1, BCAS3, BEX2, BMI1, BROX, BTF3, BUB3, C11orf58, C12orf57, C5orf24, CALCRL, CALM1, CALM2, CALR, CAMKK2, CAMLG, CANX, CAPRIN1,
CBR4, CBS, CCDC47, CCDC73, CCN1, CCNI, CCR1, CD164, CDC42BPA, CEBPB, CELF1, CEP20, CEP44, CERS2, CFAP97, CFH, CHCHD10, CHTOP, CIBAR1, CLGN, CLPTM1L, CLTA, CMTM6, CNBP, CNOT8,
COL3A1, COL5A2, COL6A3, COP1, COPS8, COX4I1, COX5B, COX7CP1, CPE, CRA, CREM, CSE1L, CTBP1, CTNNB1, CUBN, DAZAP1, DCAF6, DCN, DCTD, DCTN4, DCUN1D5, DDAH2, DDOST, DDR2, DDX6,
DENND5A, DKK1, DLG1, DNAJA1, DNAJA2, DNAJA3, DNAJC25-GNG10, DNAJC8, DTD2, DUSP6, DUT, DYNC1I2, EEF1A1, EEF1A1P9, EEF1D, EEF1G, EEF2, EGR1, EIF1, EIF1AX, EIF2S1, EIF2S3, EIF3D, EIF3H, EIF3I,
EIF3L, EIF3M, EIF4B, EIF4EBP2P1, EIF4G2, EIF5, EMP1, ENSA, EPB41L4A-AS1, EPDR1, ERCC1, ERGIC3, ETV5, FADS1, FAM135A, FAM171B, FARSB, FCHO2, FIBIN, FIBP, FLJ22536, FLOT1, FMNL2, FNTA, FTH1P5,
FTL, FZD8, GABARAP, GANAB, GDI2, GLUD1, GMPS, GNA11, GNA12, GNAS, GNG12, GOT2, GPX4, GSN, GSTA4, GTF2A2, H1-10, H2AJ, H3-3B, H3P6, HACD3, HCG_1749005, HDAC1, HGF, HMGB1,
HNRNPH1, HSD17B11, HSP90B1, HSPA8, IARS1, IFITM2, IFITM6, IFT20, ILK, IPO7, IRF2BP2, IRF2BPL, ISYNA1, ITFG1, ITGAV, ITM2B, KDELR2, KDELR3, KLF6, LANCL1, LAPTM4A, LARP1, LARS1, LGR4, LGR5,
LIPA, LMAN1, LMO4, LOC653972, LOC730004, LRPPRC, LUZP6, LYPLA1, M6PR, MACROH2A2, MAP1LC3B, MAPK1, MARCHF7, MARCKS, MATR3, MBLAC2, MBNL1, MECOM, MED13, MFF, MIF, MIR1244-2, MKNK2, MMP10, MMP3,
MOB1A, MORC2, MORF4, MORF4L1, MORF4L2, MRFAP1, MRI1, MRLC2, MRPL10, MRPS35, MSL1, MSRB3, MT-ATP6, MT-CO1, MT-CO2, MT-ND2, MT1HL1, MUC15, MYADM, MYC, NAP1L1, NBPF10, NBPF14, NDUFA11, NDUFA13,
NDUFB1, NDUFB10, NDUFB8, NEDD1, NEO1, NFE2L1, NIBAN1, NID1, NOA1, NOL11, NONO, NOP10, NOP58, NPIPA1, NR2F1, NREP, NUDT5, NUTF2, OCIAD1, ODC1, OGFRL1, OS9, OST4, PABPC1, PACC1,
PAFAH1B1, PAIP2, PARP1, PCK2, PCNA, PCOLCE, PDIA3, PFDN5, PICALM, PIGC, PJA2, PLD3, PM20D2, PMPCB, PNN, PNRC1, PNRC2, POLR1D, POLR2B, POSTN, PPIB, PPIE, PPP2R5C, PRDX5, PRELID3B,
PRKAR1A, PRPF19, PSAP, PSAT1, PSMB4, PTBP1, PTBP3, PTGES3, PTMA, PXK, RAB12, RAB13, RAB34, RAB6A, RAB7A, RAD23B, RARB, RARS1, RASSF4, RBBP4, RBBP7, RBM25, RBMS1, RCN2, RDH10,
RFC5, RHOB, RHOBTB3, RHOQ, RNF11, RPL10A, RPL13, RPL13AP5, RPL14P1, RPL17, RPL18, RPL19, RPL23A, RPL23AP42, RPL27, RPL28, RPL29, RPL31, RPL32, RPL34, RPL35A, RPL36, RPL36A, RPL38, RPL4,
RPL7, RPL7A, RPL7AP12, RPLP0-LIKE, RPLP1, RPN2, RPRD1A, RPS10, RPS11, RPS12, RPS13, RPS14P3, RPS16, RPS18, RPS19, RPS2, RPS20, RPS26, RPS29, RPS3A, RPS4X, RPS6, RPS7P11, RPS9, RRS1,
RSL24D1, RTN3, RTRAF, S100A4, SACM1L, SAE1, SARS1, SCRN1, SDF4, SDHD, SEC11A, SEC61B, SERBP1, SERF2, SERINC3, SERPINB1, SERPINF1, SET, SF1, SF3B5, SH3BGRL, SH3KBP1, SHC1, SKIC8, SKIL,
SLC25A3, SLC25A36, SLC25A6, SLC38A1, SLC38A2, SLC39A14, SLC39A6, SMDT1, SMG7, SNHG1, SNHG29, SNHG6, SNHG8, SNORA64, SNRNP200, SNRPB, SNRPD1, SNRPD2, SNRPE, SPG21, SPIN1, SPRY1, SPTLC1, SPTSSA, SQSTM1,
SRSF11, ST13, SUMO1, SUMO2, SUMO4, SUPT16H, SYNCRIP, TBCB, TBCE, TBL1XR1, TBX2, TCEA1, TCF12, TCF3, TEFM, TFAM, TFG, TFRC, TGIF1, TGOLN2, THAP12, TIMP1, TIMP2, TM4SF1, TMED10,
TMED2, TMEM165, TMEM184B, TMEM209, TMEM230, TMEM87B, TMPO, TMX2, TNKS2, TOMM5, TOMM6, TOR1AIP1, TPD52, TPI1, TPM3, TPT1, TPX2, TRA2B, TRAM1, TRIB2, TRIB3, TRMT112, TRPM7, TRUB1, TSC22D3,
TSPAN8, TTC3, TUBB, TUBE1, TUSC1, TWSG1, TXLNG, TXNL4A, UBA1, UBC, UBE2A, UBE2D3, UBE2E1, UBE2E3, UBP1, UBQLN2, UBXN4, UQCRB, UTP23, VAPA, VCL, VDAC1, VIM, VPS35, WAC,
WARS1, WDFY1, WDR1, WHAMMP2, XPO1, XPO6, XPOT, YAP1, YARS1, YES1, YIF1A, YRDC, YTHDC1, YTHDF2, YWHAB, YWHAQ, YWHAZ, YY1, ZC3HAV1L, ZCCHC8, ZFAS1, ZMYND11, ZMYND8, ZNF146, ZNHIT3

Study: GSE15372
